LJP008 MCF7 24H-dasatinib-1.11
Homo sapiens, Enrichr library LINCS L1000 Chem Pert

Set type: genes differentially expressed after treatment with a drug or compound
Resource: https://clue.io/

Up-regulated or higher (37):
- APOD (apolipoprotein D)
- CCL19 (C-C motif chemokine ligand 19)
- CD24 (CD24 molecule)
- COL15A1 (collagen type XV alpha 1 chain)
- CRISP3 (cysteine rich secretory protein 3)
- CTSG (cathepsin G)
- CXCL12 (C-X-C motif chemokine ligand 12)
- DDR1 (discoidin domain receptor tyrosine kinase 1)
- DDR2 (discoidin domain receptor tyrosine kinase 2)
- DNAJC12 (DnaJ heat shock protein family (Hsp40) member C12)
- DPT (dermatopontin)
- DSP (desmoplakin)
- ECM1 (extracellular matrix protein 1)
- EFHD1 (EF-hand domain family member D1)
- GNG11 (G protein subunit gamma 11)
- GSTM3 (glutathione S-transferase mu 3)
- GULP1 (GULP PTB domain containing engulfment adaptor 1)
- IER3 (immediate early response 3)
- ITGB5 (integrin subunit beta 5)
- LPIN1 (lipin 1)
- MUC5B (mucin 5B, oligomeric mucus/gel-forming)
- NUP93 (nucleoporin 93)
- PEG3 (paternally expressed 3)
- PRB1 (proline rich protein BstNI subfamily 1)
- RGS5 (regulator of G protein signaling 5)
- S100P (S100 calcium binding protein P)
- SERPINB2 (serpin family B member 2)
- SERPINI1 (serpin family I member 1)
- SFRP1 (secreted frizzled related protein 1)
- STC1 (stanniocalcin 1)
- TENT5A (terminal nucleotidyltransferase 5A)
- TESC (tescalcin)
- TFF3 (trefoil factor 3)
- TGFBR2 (transforming growth factor beta receptor 2)
- TGIF1 (TGFB induced factor homeobox 1)
- TRAK2 (trafficking kinesin protein 2)
- TXNIP (thioredoxin interacting protein)

Down-regulated or lower (23):
- KIF14 (kinesin family member 14)
- TFRC (transferrin receptor)
- PRPF4 (pre-mRNA splicing tri-snRNP complex factor PRPF4)
- SERPINA1 (serpin family A member 1)
- ACD (ACD shelterin complex subunit and telomerase recruitment factor)
- RARRES1 (retinoic acid receptor responder 1)
- SLC1A1 (solute carrier family 1 member 1)
- IFI16 (interferon gamma inducible protein 16)
- CYP4B1 (cytochrome P450 family 4 subfamily B member 1)
- S100A2 (S100 calcium binding protein A2)
- PTN (pleiotrophin)
- TNFSF10 (TNF superfamily member 10)
- FMO3 (flavin containing dimethylaniline monoxygenase 3)
- SLC1A3 (solute carrier family 1 member 3)
- ALOX5 (arachidonate 5-lipoxygenase)
- GATA3 (GATA binding protein 3)
- EGR3 (early growth response 3)
- CD58 (CD58 molecule)
- ANPEP (alanyl aminopeptidase, membrane)
- BPHL (biphenyl hydrolase like)
- NUSAP1 (nucleolar and spindle associated protein 1)
- MAFF (MAF bZIP transcription factor F)
- FBP1 (fructose-bisphosphatase 1)
